# Dysregulation Factor Formation Fibroblasts GSE159493 1

Organism: Homo sapiens
Source: Enrichr library RNAseq Automatic GEO Signatures Human
Set type: genes differentially expressed between conditions of a GEO RNA-seq study

Up-regulated or higher (250):
AMN, CCSER1, KGD4, RAB4A, GUSBP4, C11orf98, CYP46A1, WFIKKN1, KBTBD4, ABHD14A-ACY1, CHN1, MREG, MMACHC, MPP4, COL17A1, CD40, ZNF556, CCDC102B, RBM8A, CHCHD1, SNCAIP, CWC25, SPR, PRPSAP1, PCDHGA2,
CTNND2, SYTL5, CLP1, CPAMD8, INPP5A, PTH2R, MAPK8IP2, STKLD1, HSPA1L, CORO7-PAM16, PFDN1, MAP7D2, MIPEPP3, RP11-500M8.7, LRFN5, CDC25C, CSRNP3, PRDX1, RASSF9, RP11-20I23.1, CTD-3092A11.1, PRSS3, AK5, C11orf87, SAMTOR,
NDUFB3, DACT3, TENT5B, F2R, NUTM2B, HHAT, KCTD1, RADIL, CKAP2L, FAABTP, ISY1, SNAPIN, ZKSCAN4, STAC2, SCN7A, PHB1, DNAJC25, GLRX5, HAS3, PDGFRA, LRRTM3, GADL1, CLDN3, KIF3C, PSENEN,
EID2, MAIP1, ABCD3, ACTC1, PET100, FTSJ3, PPM1H, MBOAT2, ROPN1L, KIAA1755, RP11-261C10.7, CUL3, SDHC, ANKRD50, TPTEP1, ATP1B2, TMEM102, APOC1, CTD-3138B18.4, ZNF583, HEPHL1, OLA1P3, RP11-108O10.8, UQCRFS1, SLC16A4,
HDAC1, CAMK2G, NDST3, EFCAB12, TIMP1, DLEU1, CDK15, TRPC6, MLLT11, TRMU, CERK, ZNF815P, TGFBR2, OPN3, PIERCE1, SLC9B2, AKR1B15, CAMKMT, AARSD1, PCDH9, PEBP1, TRIM61, HOXD3, NXPE3, F8A3,
RASEF, MRPL51, DHRS1, AP003068.18, TCEAL1, TUBA5P, SH2D3A, HNRNPA1L3, EDN1, DYSF, PSMD2, CGN, TBXA2R, S100A13, KBTBD3, PAPSS1, POP1, PIH1D2, PLGLB1, NEXN, ERLEC1P1, RTL5, PFN1P1, ARMCX6, EPHA4,
TMEM191A, CIAO2A, GPSM2, GATD3, RASL11A, HNRNPUL2, FAM187A, UACA, H3-3A, GOLGA8R, VWA1, HOXA13, RASA1, RARB, ZBTB46, SH3TC2, CD9, PIBF1, GEM, ANXA1, EBF3, LPAR5, POLR2J2, ABHD6, MAP2K6,
SENP3-EIF4A1, RP11-124L9.1, ADAMTS15, AURKA, PIK3R3, ZSWIM3, SACK1D, TMEM40, MT1L, SLC4A8, CDA, RGS10, FREM2, CUBN, MORN2, AC073333.1, AP1S2, SLC8A1, FANK1, ZNF69, PSMC1, DMRTA1, PHKG1, RP11-426L16.10, AHNAK2,
EPHA1, BEND6, MANF, CDK5, TANGO6, FAM167B, CLN8, MRPL22, SIM2, NAT1, KIAA0513, FKBP1B, BPGM, RIC8B, LAGE3P1, M1AP, PMF1-BGLAP, DRC12, PLEK2, CAT, HTRA2, RWDD3, RNASEK-C17orf49, SMIM8, COMMD6,
DPM3, NDUFS3, AC013264.1, GNG4, CASTOR2, CTD-2287O16.1, CCDC121, TCFL5, HYLS1, RASGEF1A, OST4, POLR2F, CARNS1, SVBP, KCNJ5-AS1, CCDC68, RPL27A, LAMTOR2, GRK5, RP11-423H2.1, SAMD9, ATP5MC3, AC007192.4, JPT1, MGST3

Down-regulated or lower (250):
ATF3 GARS1 YARS1 ZNF396 BCAT1 NIPSNAP3B CH25H PTGES NGF CXCL2 KCNQ3 ZNF805 MOCOS CCDC3 AEN GPR176 PTGS2 AFAP1L2 GAPDHP62 AC138969.4 CDKL3 TTC6 ERN1 NPAS2 UXS1
OPTN TNFRSF9 LACC1 PALM2AKAP2 ATF4 GPRC5B PRPH2 CLK4 PDLIM4 DDX3Y ZC3H12A DRAM1 PAPPA ST3GAL1 MTARC1 RP11-313P13.4 COXFA4L3 PRELID3A CYP2D8P CXCL8 PTX3 ANKRD23 SMG1P2 ABCA1 FAM86B1
HEY1 PRKAB1 RP11-345P4.6 TNIP1 TPCN1 BLTP3A NOCT B4GALT1 POLN SLC7A5 AZI2 ERRFI1 SH3PXD2B BEST1 MMP3 TNFSF15 SLC22A4 FADS1 UBE2Z AMPD3 FAM167A GATA6 ICAM1 RAPH1 GPCPD1
FAM156B C22orf23 LIF MTHFD2 N4BP2 CSF2 GPR37L1 CYP2E1 RUNX2 CXCL1 NTN1 PVR SLC6A9 PRDM1 TET3 SULF1 TMEM220 GADD45A POU2F2 RP11-872D17.8 RARRES1 PCK2 ZMYND12 SMOX CYCSP10
NPIPA3 IL6 DHRS3 NRP2 DBP RP11-114F3.5 PCDHB13 BBC3 ZC3H11D SSBP1 FNDC3B PIP5K1A MTCL3 RP11-697N18.3 IGLV5-52 FAM86C2P DPP4 NFKBIA NFE2L1 EPAS1 IKBKE SYBU SOD2 ITSN2 MTRNR2L11
WWC1 RNF41 CCL2 TIMM8AP1 FAM20C MFSD2A SLC7A1 BGLAP NAMPT C1QTNF1 SNX10 WARS1 DPYSL4 ATP6AP1L CHAC1 ZBTB25 IGFL4 GBP5 ZNF717 IL4I1 ALDH1L2 SLC16A7 PTPRG NFKBIZ AKNA
INHBA ELOVL2 SPDYE10 GBGT1 TNFRSF11B DUOX1 ZC3H12C BICC1 SPATA13 CXCL3 MARS1 LRIG1 DPY19L2P5 IL7R DENND2D AC009245.3 JPH1 AC093724.2 SHMT2 AC026248.1 VWCE BCL3 SLC39A14 POC1B-GALNT4 CEMIP
DNER SLC39A8 RP11-38C17.1 TDRD3 ZCCHC8 ATP6V1E2 XBP1 TP53INP2 CXCL5 ETS1 CH507-9B2.1 RFTN1 LSAMP LRP1B MTRNR2L6 KCNJ6 PID1 RNF207 OGFRL1 RBM24 CARS1 PYGM NFKB2 NOMO3 TRPA1
CHRDL2 MMP15 HEG1 SLC7A11 TNFAIP3 SERPINB4 ETS2 GDF7 EYA4 ZCCHC7 CLDN11 FRG1BP TNFAIP2 LCP1 CEACAM19 FST KLF9 AJUBA PDE4B PDE4D IL15RA ZSWIM4 ANGPTL2 REL IRAK2
IL1R1 CXCL6 DDIT4 MYC STXBP6 KSR1 PTGR2 ARNT2 RELB HIVEP2 ELF3 CACNB2 SP6 NPIPB6 FAM174B CSF1 NRCAM RP11-174O3.3 HLA-K MINAR1 STC2 PDK1 ARFIP1 NUAK2 SH3RF2

Study: GSE159493
